Perturbed factor: SRPK2 (DataSet_04_039)
Species: Homo sapiens
Database: KnockTF
Method: differential expression after knockdown or knockout of a transcription factor or cofactor; direction is not given

Most changed genes, in the source's order (500):
EREG, LAIR2, IFI27, CYP24A1, SOCS3, CD109, VWA3A, AREG, HLA-DOA, ADH1C, CLCF1, TNS4, SLC6A14, CORO2B, GPR61, AHNAK2, MECOM, HSD17B13, TRPM6, CCR7, MYH15, PLA2G2A, DNAI4, PTPRZ1, SNORD22,
S100A3, NXF4, POU2F2, BCHE, LBH, RTN1, NGFR, CES4A, BCO2, ASB4, GGT5, CDKN2B, FPGT-TNNI3K, ESAM, CYS1, GPAT3, FRMD5, ADAMTS9, GFAP, SNHG9, CLIP4, CUBN, CCBE1, AGBL4, CYP2C18,
TAGLN3, GUCY2C, BATF, COL1A1, S100A4, PRF1, PAEP, PDE2A, MEIS3, DOCK11, CTSE, C3orf52, HSPB8, SPINK1, IL11, PLAU, NR3C2, RASSF2, AKR1C4, CXCR4, UBASH3B, S100A11, RBP1, ARHGAP40, P2RY2,
CTCFL, TTC9, KCNK13, SPP1, CLUL1, S100A6, SLC22A8, PATL2, GRAMD1C, PRDM1, TSPAN5, FGD5, XIST, EFHB, PCDHB3, NOD2, SOX7, MEG3, PMAIP1, MYOF, REPS2, METRNL, FJX1, PRIMA1, MAPK11,
KRT23, SH2D5, DSG1, DNM1P35, OAS2, CLIC2, CPA4, CFAP157, H19, SLCO1B3, DRP2, TEKT5, SYCP2L, PRICKLE2, S1PR1, B3GNT7, TANC2, GCNT3, ANGPTL3, RBP2, ADIG, EMP3, KRT20, GOLM1, FBLIM1,
NCS1, TEX15, STRC, ALOX15, WNT10B, C7, F2RL1, ZNF114, NES, MUC5B, MMP3, ITGA3, PKD1L3, RAB3B, GC, GDNF, LPA, VGF, SPNS3, MGAM, PALLD, KCNJ10, IGFBP6, IGFL4, ETV1,
COL10A1, ITGA5, DDX25, PKD2L1, TIAM1, SPECC1, VNN3P, GLIPR2, TMSB4X, ARSF, SNX32, TNFRSF6B, ARSI, ITPR3, PLP1, MT1X, F9, FOXH1, KRT80, MICAL2, CPLX2, SLC45A4, TPPP, S1PR5, JAKMIP3,
ITGA10, GPR137B, TTYH1, PAQR5, IGFN1, CLDN4, ETS1, CD44, PECAM1, RGS10, TIMP1, DUSP5, RANBP3L, LOC400548, TUBA8, SEZ6, ITIH5, KRT15, SOX4, CTXN1, LEMD1, CRIP2, RNF180, CDR2L, ANKRD1,
VNN2, PAPSS2, CDH3, ABHD1, SLC17A4, GPR162, VCAN, RGPD1, WNT11, RFPL4A, BIK, ALDOB, TECTA, CD3D, HOXA1, LETM2, PDLIM4, CATSPER2, ANXA3, PGC, RUNDC3A, SLC22A25, MYH7, WIPF3, COX4I2,
AGRP, OR1F2P, CFAP92, CNIH3, AUTS2, STAMBPL1, DRC3, MMP2, DSC3, CRYAA, KIF1A, ZDHHC23, ID3, FUT1, MAFA, PLB1, DAND5, SPINT1, IFI44L, MT1G, RASIP1, ABCA6, BEAN1, TUBB6, GPC1,
BAAT, PTPRN, KLF8, EFNB2, CNDP1, SPARCL1, MAP1A, TAGLN, ACSM1, S100A2, KRT19, OBSCN, TGFB1I1, PFKP, GRIN3B, LOC643201, TMCC2, MAP4K1, HMGCS2, GBA3, KCNH2, CAPN11, LRRC66, S100A9, CYP2S1,
LOC100128164, DGKG, CIMIP2B, ADD2, SPATA12, ADAMTS7, HIF3A, TEKT3, CCDC136, MSN, PPP1R3B, PSG9, PKIB, SRRM5, NOVA1, HRG, CAPN2, SPTBN5, APLP1, CHAC2, SLIT2, PEAR1, TTLL6, NPPB, IFT27,
GUSBP3, PRG4, MT1A, KRTAP3-1, TMC4, SLCO1B1, SYCP2, CDKN2A, ADAM11, TTC21A, ADAP2, TUBA1A, MATN3, FBXW10, ACTG2, PRKAG2, ROBO4, H2AC17, C12orf75, ECM2, COMP, IRF4, GRIK4, GOLGA7B, MYOZ3,
KCNH6, SLCO2A1, RP1L1, ADAM32, CARD11, LOC441666, STON1, MIR23AHG, MAP3K6, IL40, LFNG, RNASE13, HAPLN4, CRABP2, SIRPA, SLC16A6, CSGALNACT1, LRRC37A3, TIE1, C6orf132, DKK1, PLG, TTC23L, QPCT, ALOX5,
IL7, PDCD1, DYSF, NUAK2, ARAP2, WNT8B, DNAAF11, PRKD1, PCP4L1, SLC25A47, IFIT2, LAMB3, FGFR1, PARP6, TRIM9, LGALS1, UPP2, SLC6A2, BNIPL, EIF4EBP3, IQSEC2, SLC22A16, MMP20, VASH1, UROC1,
AKAP3, PALM2AKAP2, SERPINA3, PDE6B, ACSM2A, SPOCK2, MYH7B, NRXN2, LAIR1, TLE2, CSDC2, HEPHL1, CD79A, ACE2, CYP26B1, RASA3, NICOL1, TAS2R10, SLC25A27, CD58, KLHL3, DPYS, REP15, SUGT1P3, GGN,
TRANK1, FETUB, CLEC4F, MCTP1, S100A13, LGALS4, GTF2IRD2, FBLN5, FER1L5, TGM5, AKR1B10, FAM110C, KIF9, TEX14, SYCE1L, ITGB3, PLIN1, INHBB, GPX2, DCBLD2, RAB31, SMPDL3B, FSD1, GNMT, ACSM2B,
FAS, NYNRIN, KTI12, SRPK2, ENPP4, ITGB7, MGAT5B, CCL14, GATA2, BFSP1, NCALD, CNTD1, SCUBE2, PLEKHN1, DGKH, MYO18B, DOC2A, PNMA3, LCTL, PCDHGA3, BARD1, CLEC10A, LCK, GPR143, TMPRSS3,
REEP5, DNAH3, ZNF648, TUBB3, PILRA, PDZK1IP1, LCA5L, TAGLN2, GPR20, RGS11, C9orf153, NFE2, MSRB3, NEB, CTRB2, SERPINE2, NLRC4, VSIG2, H4C5, ELMO1, SMPX, CYP17A1, CHAD, NPR3, COL21A1,
STAT4, PARP8, EIF5A2, SHOX2, JAG2, CYP2B6, SSTR3, AKAP12, CCND2, C6orf47, PHLDA1, SERPINB8, LGSN, GALNT3, NDUFB6, CLDN3, CDK14, LEPR, ARL4C, SNHG5, SPOCD1, CACNA1H, C1QTNF5, TMEM71, CGN
